# Genes Up-Regulated In Trichostatin A Treated STHdhQ111 Vs Control GSE129143

Organism: Homo sapiens
Source: Enrichr library HDSigDB Human 2021
Set type: gene signatures collected for Huntington's disease research
Resource: https://www.hdinhd.org/

Genes (584):
ABCA8, ABCD2, ABCG2, ABHD6, ABLIM2, ABLIM3, ACAN, ACER2, ACOT1, ACOT11, ACOT2, ACP6, ACTR3B, ADAM22, ADAM8, ADGRB2, ADGRG1, ADH1A, ADH1B, ADH1C, AFAP1L1, AKR1B10, AKR1B15, ALDH1L2, ALOX12,
ANK2, ANO1, APLP1, APMAP, ARFGEF3, ARHGDIB, ARMCX3, ARMCX6, ARSK, ASNS, ASPHD2, ASPNAT, ASRGL1, ASXL3, ATF3, ATP1A3, ATP1B2, ATP2A3, ATP6V1B2, ATP6V1F, ATP8A1, ATRAID, AVIL, B4GALNT2, BCHE,
BCKDHB, BEX3, BLVRB, BORCS8-MEF2B, BTBD10, BTN1A1, BTN2A1, BTN2A2, BTN2A3P, C1S, CA6, CACNA2D1, CACNG7, CALCRL, CCND2, CCNH, CCPG1, CD276, CD302, CD55, CD59, CDH18, CDK5R2, CDS1, CDSN,
CELF4, CELSR2, CEP126, CFAP20DC, CHAC1, CHCHD10, CHCHD6, CHMP2B, CHRD, CHRNA5, CHST1, CLEC2L, CLGN, CLPB, CLU, CLYBL, CNGB1, CNIH2, COCH, COL22A1, COL5A3, CPQ, CR1, CR1L, CREG1,
CREM, CRLS1, CSN3, CTH, CTSL, CTSV, CXADR, CYB5R1, CYCS, CYFIP2, CYGB, CYP27A1, CYP2D6, CYP2D7, CYP2J2, CYP39A1, CYP4B1, CYP4V2, DCP1B, DDA1, DGAT1, DGAT2, DIABLO, DKKL1, DOK7,
DPP7, DPY19L1, DPYSL5, DRAM1, DTD1, DTD2, DUBR, DUOXA1, DUSP22, DYNLT1, EBPL, EDA, EDIL3, EEFSEC, EFHD1, EFNA3, EGFL7, ELAPOR1, ELOVL4, EMC2, ENKUR, ENPP5, EPAS1, EPHB2, ERBB3,
ERC2, ERMP1, ERO1B, ESX1, ETFRF1, EXTL1, F5, FAAH, FABP4, FAM131B, FAM131C, FAM13A, FAM167A, FAM169A, FAM171A1, FAM171B, FAM199X, FAM221A, FAM229B, FBLN1, FBXL16, FBXL21P, FBXO2, FBXO8, FCHO1,
FETUB, FEZ1, FLT4, FOXO6, FRMD4B, FRMD5, FSD1, FXYD6, FXYD6P3, FYN, G6PC3, GADD45A, GALM, GALNT3, GAREM2, GARNL3, GCA, GDAP1L1, GGCT, GGH, GGT7, GLCE, GLRB, GLRX, GNG10,
GNG2, GOLM2, GPM6B, GPR137B, GPR137C, GPR155, GPR162, GPR39, GPR85, GSDMA, GSDME, GSTM3, GSTT1, GYPC, HACD4, HAPLN4, HBA1, HBA2, HCFC1R1, HCK, HCN2, HEBP2, HLA-DMA, HLA-DMB, HLA-DQB1,
HLA-DQB2, HMGN3, HMGN5, HOGA1, HORMAD2, HOXB13, HPSE, HSPB1, HSPB8, ICA1, IFI27, IFI27L1, IFI27L2, IFNAR2, IFT57, IGF2, IGLON5, IL1RN, INPP5J, INSL6, IQGAP2, IRF8, ITGA2, ITGA6, ITM2A,
ITM2C, JAM3, JMJD8, KCNH3, KCNN3, KCNT2, KCTD12, KDR, KIAA1755, KIF1A, KIZ, KLHL29, KLHL36, KLHL7, KLK8, KNSTRN, KRTCAP2, L1CAM, LAD1, LAMA2, LAMB3, LAMP1, LCK, LGMN, LMBR1,
LPCAT4, LRFN1, LRP11, LRP2, LRRC15, LYPLAL1, LZTS1, MAN1A1, MAN2B2, MANBA, MAP7, MARCHF9, MBOAT2, MCAM, MCUB, MDH2, MED12L, MED30, MEF2B, MEIS3, MEIS3P1, MEIS3P2, METTL26, MFAP3L, MGAT4A,
MGLL, MGST1, MITF, MLF1, MMP25, MOGAT2, MORC4, MOSPD1, MOXD1, MPP3, MPZL1, MSI1, MTCH2, MTFR2, MTURN, MXI1, MYO7A, MYRF, NCAM1, NDRG2, NDRG4, NEBL, NICN1, NIPSNAP1, NMNAT2,
NOVA1, NPL, NPY1R, NR1D2, NRIP3, NRK, NRN1, NRXN2, NT5E, NUS1, NXF2, NXF2B, NXPH4, OGDHL, OLFM1, OXNAD1, PAPSS2, PARM1, PCBP3, PCDHB4, PDE10A, PDE1B, PDIA5, PDZD2, PEX7,
PFN2, PGAP1, PHLDA2, PIANP, PIAS2, PIK3R5, PIR, PKHD1L1, PKIA, PLA2G12A, PLA2G4A, PLA2G7, PLA2R1, PLAAT3, PLAGL1, PLCH1, PLEKHA6, PLPPR2, PLS1, PON2, PPEF1, PPM1E, PPM1J, PPP4R4, PRCP,
PRDX3, PRDX4, PRDX6, PRL, PROKR1, PROS1, PRPSAP2, PRSS16, PRXL2A, PTCH2, PTER, PTPN7, PTPRN, PTPRN2, PWWP3B, PYCR1, PYURF, QPCT, QSOX2, RAB27A, RAB28, RAB37, RAB39B, RAB3B, RAB3D,
RAB6B, RABAC1, RACK1, RADX, RALGPS2, RBBP8, RBM11, RBPMS, RCN2, RDH12, RET, RETSAT, RGS10, RHBDL3, RHCE, RHD, RHOF, RHPN2, RHPN2P1, RIDA, RIMS2, RNASE4, RNF128, RNF130, RNF141,
RPL28, RPP40, RPS16, RPS6KA6, RRAGD, RSPO1, RTL8A, RTL8B, RTL8C, RTN4RL1, RTN4RL2, RUNDC3A, RUNDC3B, SARAF, SAXO6, SCAMP5, SEC14L2, SELENOM, SELENOP, SEMA3G, SEMA4D, SEMA4F, SEMA4G, SEPSECS, SEPTIN3,
SEPTIN4, SERPINB1, SERPINB9, SERPINI1, SFXN4, SGCB, SH3BGRL2, SH3GL3, SH3TC1, SHANK2, SLC16A2, SLC17A7, SLC22A17, SLC25A23, SLC25A39, SLC2A8, SLC30A3, SLC37A1, SLC39A8, SLC46A3, SLC4A10, SLC4A8, SLC50A1, SLC52A3, SLC7A11,
SLC7A8, SLC8A2, SMARCA1, SMIM30, SMPDL3A, SNHG18, SNRPN, SNURF, SNX14, SORD, SPARCL1, SPATA6, SPATA6L, SPOCK2, SQOR, SRGN, STAMBPL1, STARD10, STARD5, STAU2, STBD1, STEAP1, STEAP1B, STK39, STMN2,
STRBP, SUCLG2, SUOX, SUSD2, SUSD4, SVIP, SYN1, SYT3, SYT7, TBC1D7, TCAF2, TCAF2C, TCF24, TCN2, TDP1, TDRKH, TFR2, THEM4, THEM6, THSD1, TIGD2, TIMM8A, TJP3, TLCD4, TLR1,
TMBIM4, TMEM106C, TMEM117, TMEM121, TMEM147, TMEM151A, TMEM169, TMEM209, TMEM255A, TMEM260, TMEM37, TMEM38B, TMEM41A, TMEM74, TMEM9, TMOD2, TMSB15A, TMSB4X, TMX2, TNFRSF9, TOMM20, TP53I11, TPD52L1, TPP1, TRIB3,
TRIM2, TRIM32, TSPAN2, TSPAN6, TSPAN7, TTC12, TTC13, TTLL7, TUBB3, TUBB4A, TUSC3, TXLNG, TXNDC16, UBQLN2, UCHL1, UGP2, ULBP1, ULBP2, ULBP3, UNC5B, UPP1, VEZT, VNN1, WDR17, WNT4,
WNT6, XKR5, ZC4H2, ZDHHC2, ZNF185, ZNF277, ZNF419, ZNF707, ZNF773

Study: GSE129143
